Organism: Homo sapiens
Source: Harmonizome dataset NIBR DRUG-seq U2OS MoA Box Gene Expression Profiles
Set type: drug perturbation
Association: gene-drug perturbation associations by differential expression of gene following drug perturbation
Measurement: gene expression by RNA-seq

Increased expression (4):
- RPL37 (ribosomal protein L37)
- MYL12B (myosin light chain 12B)
- PRDM8 (PR/SET domain 8)
- GPX4 (glutathione peroxidase 4)

Decreased expression (1):
- TMEM50A (transmembrane protein 50A)

Gene list: BE-90-IY33_10uM
Dose=10uM, Vamifeport, Ferroportin inhibitor targeting SLC40A1 (Novartis, 129052159)
Link: https://pubchem.ncbi.nlm.nih.gov/compound/129052159
